Organism: Homo sapiens
Source: Enrichr library LINCS L1000 Chem Pert
Set type: genes differentially expressed after treatment with a drug or compound
Resource: https://clue.io/

Up-regulated or higher (61):
- ICAM1 (intercellular adhesion molecule 1)
- PAPSS1 (3'-phosphoadenosine 5'-phosphosulfate synthase 1)
- COMP (cartilage oligomeric matrix protein)
- AKR1C2 (aldo-keto reductase family 1 member C2)
- LAMB2 (laminin subunit beta 2)
- SEMA3A (semaphorin 3A)
- ALCAM (activated leukocyte cell adhesion molecule)
- GDE1 (glycerophosphodiester phosphodiesterase 1)
- COL11A1 (collagen type XI alpha 1 chain)
- PRKAR2B (protein kinase cAMP-dependent type II regulatory subunit beta)
- ASNS (asparagine synthetase (glutamine-hydrolyzing))
- GLG1 (golgi glycoprotein 1)
- CXCL5 (C-X-C motif chemokine ligand 5)
- IDS (iduronate 2-sulfatase)
- FKBP14 (FKBP prolyl isomerase 14)
- MYO6 (myosin VI)
- TSPAN13 (tetraspanin 13)
- SFRP1 (secreted frizzled related protein 1)
- PFKM (phosphofructokinase, muscle)
- STAP2 (signal transducing adaptor family member 2)
- NMU (neuromedin U)
- GNB5 (G protein subunit beta 5)
- MYCBP2 (MYC binding protein 2)
- ME2 (malic enzyme 2)
- FLRT2 (fibronectin leucine rich transmembrane protein 2)
- FOLR1 (folate receptor alpha)
- ALOX5 (arachidonate 5-lipoxygenase)
- EIF5A (eukaryotic translation initiation factor 5A)
- TFPI2 (tissue factor pathway inhibitor 2)
- C3 (complement C3)
- DMTF1 (cyclin D binding myb like transcription factor 1)
- TIMP3 (TIMP metallopeptidase inhibitor 3)
- CFB (complement factor B)
- SERPINF1 (serpin family F member 1)
- SCNN1A (sodium channel epithelial 1 subunit alpha)
- ME1 (malic enzyme 1)
- OSBPL10 (oxysterol binding protein like 10)
- PPL (periplakin)
- AOX1 (aldehyde oxidase 1)
- CERS6 (ceramide synthase 6)
- SCARB2 (scavenger receptor class B member 2)
- GPC4 (glypican 4)
- ADK (adenosine kinase)
- VWA5A (von Willebrand factor A domain containing 5A)
- LTBP3 (latent transforming growth factor beta binding protein 3)
- GULP1 (GULP PTB domain containing engulfment adaptor 1)
- SORD (sorbitol dehydrogenase)
- FABP4 (fatty acid binding protein 4)
- CD72 (CD72 molecule)
- ARL3 (ARF like GTPase 3)
- TUSC3 (tumor suppressor candidate 3)
- AKR1C1 (aldo-keto reductase family 1 member C1)
- CD74 (CD74 molecule)
- TMEM47 (transmembrane protein 47)
- MAOA (monoamine oxidase A)
- MEF2A (myocyte enhancer factor 2A)
- ZNF91 (zinc finger protein 91)
- ICA1 (islet cell autoantigen 1)
- CYBB (cytochrome b-245 beta chain)
- MXRA5 (matrix remodeling associated 5)
- PLAT (plasminogen activator, tissue type)

Down-regulated or lower (141):
- ADGRG6 (adhesion G protein-coupled receptor G6)
- ADM (adrenomedullin)
- ADO (2-aminoethanethiol dioxygenase)
- AHNAK (AHNAK nucleoprotein)
- AHR (aryl hydrocarbon receptor)
- AKAP8 (A-kinase anchoring protein 8)
- AMD1 (adenosylmethionine decarboxylase 1)
- APOLD1 (apolipoprotein L domain containing 1)
- ARID5B (AT-rich interaction domain 5B)
- ARL4A (ARF like GTPase 4A)
- ARL4C (ARF like GTPase 4C)
- ATF3 (activating transcription factor 3)
- AURKA (aurora kinase A)
- BAMBI (BMP and activin membrane bound inhibitor)
- BCL10 (BCL10 immune signaling adaptor)
- BCOR (BCL6 corepressor)
- CBR3 (carbonyl reductase 3)
- CCNB1 (cyclin B1)
- CCNE2 (cyclin E2)
- CCNF (cyclin F)
- CCNL1 (cyclin L1)
- CDC25A (cell division cycle 25A)
- CDCA4 (cell division cycle associated 4)
- CDKN1B (cyclin dependent kinase inhibitor 1B)
- CDKN2AIP (CDKN2A interacting protein)
- CEBPB (CCAAT enhancer binding protein beta)
- CFLAR (CASP8 and FADD like apoptosis regulator)
- COIL (coilin)
- DDIT4 (DNA damage inducible transcript 4)
- DKK1 (dickkopf Wnt signaling pathway inhibitor 1)
- DLC1 (DLC1 Rho GTPase activating protein)
- DLX2 (distal-less homeobox 2)
- DNAJB1 (DnaJ heat shock protein family (Hsp40) member B1)
- DUSP5 (dual specificity phosphatase 5)
- DUSP6 (dual specificity phosphatase 6)
- DUSP7 (dual specificity phosphatase 7)
- EDN1 (endothelin 1)
- EIF4A1 (eukaryotic translation initiation factor 4A1)
- EIF5 (eukaryotic translation initiation factor 5)
- ETS2 (ETS proto-oncogene 2, transcription factor)
- F2RL1 (F2R like trypsin receptor 1)
- FASTKD5 (FASTK mitochondrial RNA regulator 5)
- FBXL12 (F-box and leucine rich repeat protein 12)
- FBXO5 (F-box protein 5)
- FOSL1 (FOS like 1, AP-1 transcription factor subunit)
- FOXG1 (forkhead box G1)
- FZD7 (frizzled class receptor 7)
- GADD45A (growth arrest and DNA damage inducible alpha)
- GADD45B (growth arrest and DNA damage inducible beta)
- GATA2 (GATA binding protein 2)
- GSPT2 (G1 to S phase transition 2)
- HERPUD1 (homocysteine inducible ER protein with ubiquitin like domain 1)
- HES1 (hes family bHLH transcription factor 1)
- HILPDA (hypoxia inducible lipid droplet associated)
- HMOX1 (heme oxygenase 1)
- HOXA10 (homeobox A10)
- HOXA5 (homeobox A5)
- ID1 (inhibitor of DNA binding 1)
- ID2 (inhibitor of DNA binding 2)
- IER2 (immediate early response 2)
- IER3 (immediate early response 3)
- IER5 (immediate early response 5)
- IFI27 (interferon alpha inducible protein 27)
- IGKV4-1 (immunoglobulin kappa variable 4-1)
- INSIG1 (insulin induced gene 1)
- ISG20L2 (interferon stimulated exonuclease gene 20 like 2)
- IVNS1ABP (influenza virus NS1A binding protein)
- JAG1 (jagged canonical Notch ligand 1)
- JMJD6 (jumonji domain containing 6, arginine demethylase and lysine hydroxylase)
- JUN (Jun proto-oncogene, AP-1 transcription factor subunit)
- KAZN (kazrin, periplakin interacting protein)
- KDM3A (lysine demethylase 3A)
- KLF10 (KLF transcription factor 10)
- KLF4 (KLF transcription factor 4)
- KLF6 (KLF transcription factor 6)
- KPNA2 (karyopherin subunit alpha 2)
- LDLR (low density lipoprotein receptor)
- LMO2 (LIM domain only 2)
- MAD2L1BP (MAD2L1 binding protein)
- MAFF (MAF bZIP transcription factor F)
- MARCKS (myristoylated alanine rich protein kinase C substrate)
- MAT2A (methionine adenosyltransferase 2A)
- MCL1 (MCL1 apoptosis regulator, BCL2 family member)
- MED17 (mediator complex subunit 17)
- MTERF3 (mitochondrial transcription termination factor 3)
- MTF2 (metal response element binding transcription factor 2)
- MYBL1 (MYB proto-oncogene like 1)
- MYC (MYC proto-oncogene, bHLH transcription factor)
- NEDD9 (neural precursor cell expressed, developmentally down-regulated 9)
- NFIL3 (nuclear factor, interleukin 3 regulated)
- NFKBIA (NFKB inhibitor alpha)
- NGDN (neuroguidin)
- NOTCH2NLA (notch 2 N-terminal like A)
- NRIP1 (nuclear receptor interacting protein 1)
- NUP153 (nucleoporin 153)
- NUP62 (nucleoporin 62)
- NXT1 (nuclear transport factor 2 like export factor 1)
- PDGFA (platelet derived growth factor subunit A)
- PHLDA1 (pleckstrin homology like domain family A member 1)
- PLEKHF2 (pleckstrin homology and FYVE domain containing 2)
- PLIN2 (perilipin 2)
- PLK2 (polo like kinase 2)
- PPIF (peptidylprolyl isomerase F)
- PRNP (prion protein (Kanno blood group))
- PSRC1 (proline and serine rich coiled-coil 1)
- PTX3 (pentraxin 3)
- RAB9A (RAB9A, member RAS oncogene family)
- RAP2B (RAP2B, member of RAS oncogene family)
- RBM15 (RNA binding motif protein 15)
- RHOB (ras homolog family member B)
- RPL37A (ribosomal protein L37a)
- RRS1 (regulator of ribosome synthesis 1)
- SCAF4 (SR-related CTD associated factor 4)
- SERPINB2 (serpin family B member 2)
- SERTAD2 (SERTA domain containing 2)
- SGK1 (serum/glucocorticoid regulated kinase 1)
- SNAI2 (snail family transcriptional repressor 2)
- SOX9 (SRY-box transcription factor 9)
- SPATA2 (spermatogenesis associated 2)
- SPRY2 (sprouty RTK signaling antagonist 2)
- SUV39H1 (SUV39H1 histone lysine methyltransferase)
- TFAP2A (transcription factor AP-2 alpha)
- TFAP2C (transcription factor AP-2 gamma)
- TGIF1 (TGFB induced factor homeobox 1)
- TICAM1 (TIR domain containing adaptor molecule 1)
- TIMM22 (translocase of inner mitochondrial membrane 22)
- TIPARP (TCDD inducible poly(ADP-ribose) polymerase)
- TMEM70 (transmembrane protein 70)
- TMPO (thymopoietin)
- TNFAIP3 (TNF alpha induced protein 3)
- TSC22D2 (TSC22 domain family member 2)
- TUBB2A (tubulin beta 2A class IIa)
- TUFT1 (tuftelin 1)
- UPP1 (uridine phosphorylase 1)
- VEZF1 (vascular endothelial zinc finger 1)
- WEE1 (WEE1 G2 checkpoint kinase)
- XBP1 (X-box binding protein 1)
- YRDC (yrdC N6-threonylcarbamoyltransferase domain containing)
- YTHDF3 (YTH N6-methyladenosine RNA binding protein F3)
- ZFAND5 (zinc finger AN1-type containing 5)
- ZFP36L2 (ZFP36 like 2 zinc finger CCCH-type)

Gene set: LJP006 HS578T 3H-alvocidib-0.37
